# KLF13 KO MOUSE GSE25502 CREEDSID GENE 1821

Organism: Mus musculus
Source: Enrichr library TF Perturbations Followed by Expression
Set type: genes differentially expressed after knockdown, knockout, mutation or overexpression of the named gene
Resource: http://www.ncbi.nlm.nih.gov/geo/

Up-regulated or higher (290):
Abcd2, Abhd14b, Abi3bp, Acads, Adck1, Adgra3, Adgrg1, Adgrg3, Adgrg7, Adgrl4, ADH1A, Adss1, Agl, Akt3, Aldh6a1, Alox5ap, Alpl, Angpt1, Anxa1, Anxa2, Anxa3, Apoe, Ar, Arhgap18, Arl11,
Arl2bp, Armcx6, As3mt, Atat1, Atp1a1, Atp9a, Atrn, Basp1, Bcat2, Bhlhe40, Bpifc, Btbd3, Btbd9, Cpb1, Ccl5, Cd200, Cd244a, Cd34, Cd7, Cd74, Cd79b, Cd9, Cd93, Cel, Cers6,
Chchd2l2, Cish, Clec12a, Clec5a, Cmtm3, Coro2b, Cpa1, Cpne4, Cpq, Cpt1a, Creld2, Crlf2, Csf1r, Csf2ra, Cst3, Ctrb1, Ctrl, Ctsg, Cul7, Cxcr4, Cybb, Dach1, Dapl1, Dbp, Dclk2,
Ddit4, Ddit4l, Derl3, Dhdh, Dhrs3, Dipk1b, Ecm1, Eeig2, Lbp, Elane, Emp3, Ephb6, Ephx1, Epx, Erg, Ergic1, F13a1, Fam170b, Fam234a, Fam43a, Fbxl19, Fcer1g, Fcgrt, Fgl2, Flt3,
Fzd6, Gabrr2, Gatm, Gcnt2, Gfi1, Ggt5, Gnaq, Gpr137b, Gpr68, Gpr83, Gprasp2, Grhpr, Gria3, Grn, Gstm1, Gtf2ird1, Gucy1a1, Gucy1b1, Hdc, Hipk2, Hp, Hpcal1, Hspa1b, Id2, Ifi44,
Ifi44l, Ifna5, Ifngr2, Igfbp4, Ighg3, Ighm, Igkc, Igkj1, Igsf6, Ikzf2, Il17rb, Il23r, Il5ra, Irf8, Islr, Itga1, Itga2, Itga2b, Itga4, Itgae, Itgax, Itgb3, Jchain, Kit, Ldaf1,
Lgals1, Lhfpl3, Lrrc75b, Lrrk1, Ly6d, Ly86, Lysmd2, Man1c1, Mapkapk3, Marcks, Mc5r, Mdfic, Mef2c, Meis1, Met, Mir223, Mir375, Mmd, Mmp25, Mpeg1, Mpo, Mrto4, Ms4a3, Mtch1, Mtmr10,
Mtss1, Muc13, Mvb12b, Mycn, Myo1e, Mzb1, Nab2, Napsa, Naxe, Ncf1, Ndrg1, Nf1, Nfam1, Nmur1, Nnt, Nptx2, Nr4a1, Nrp1, Nt5e, Nucb1, Nynrin, Pafah1b3, Pbx1, Pdcd1, Pf4,
Ggt1, Pik3c2b, Pak1, Plac8, Plaur, Plcb4, Plce1, Plcg2, Plekho1, Plet1, Plppr3, Plxna3, Plxnb2, Pon3, Pop4, Ppbp, Ppic, Prg2, Prmt2, Prr5l, PRSS3P1, Prtn3, Ptgfrn, Pygl, Qpct,
Rab11fip1, Rab31, Rab44, Ramp3, Rarg, Rasl11b, Rgs18, Rassf4, Rnase6, Rnf11, Rnf144a, Rnf144b, Rora, Rorc, S100a1, Sdc4, Septin11, Sh2b2, Sh2d5, Sirpa, Slc18a2, Slc22a3, Slc25a24, Slc35d3, Slc36a4,
Slc7a8, Snord35b, Snrpn, Xdh, Spi1, Spns3, St8sia6, Susd4, Sympk, Tanc2, Tceal1, Tcn2, Tdrd7, Tek, Tent5c, Themis2, Tifab, Timp2, Tmem176a, Tmem176b, Tmem98, Tmod1, Trgv2, Tsc22d3, Tspan2,
Ttc3, Tuba8, Txndc5, Tyro3, Tyrobp, Unc93b1, Usp28, Vat1, Vav3, Vim, Wdfy2, Wdfy4, Wls, Ypel2, Zdhhc23

Down-regulated or lower (200):
Aasdh, Abhd6, Actr6, Adamts6, Adat1, Anapc15, Apbb3, App, Arhgap19, Arl5c, Arrdc3, Atg16l2, Bdh1, Bloc1s3, Bpgm, Ccnb1ip1, Ccr5, Cd28, Cd69, Cd86, Chmp1b, Chsy1, Cldnd2, Cln3, Clybl,
COL6A4P1, Cripto, Crtam, Cxcr3, Cxcr5, Cyria, Dclre1c, Dimt1, Dkkl1, Dnajc15, Dock9, Dpp7, Dus4l, Dusp6, Ehd3, Ehhadh, Eid3, Eml5, Eomes, Epsti1, Errfi1, F8a, Fam169b, Fan1, Fas,
Fuz, G0s2, Galnt9, Gas2, Gbp5, Gdpd1, Cycs, Gpr155, Gpr174, Gpr18, Gpr183, Gramd2b, Gsta4, Gstk1, Gtf2a2, Gtf3c2, Guca2a, Gzmb, Habp4, Haspin, Herc3, Hirip3, Hivep2, Hsd11b1, Htatip2,
Idi1, Ifit2, Ifit3, Il10ra, Inpp1, Irf3, Kcnc1, Kctd6, Kin, Klf13, Lage3, Lats2, Ldha, Ldlr, Lpxn, Lyst, Mad2l1bp, Mafk, Mapk11, Micu3, Mir142, Mir17, Mir17hg, Mir19a, Mir20a,
Mks1, Mpp7, MSL3P1, Mtrf1, Mx2, Mylpf, Ndufaf6, Neurl3, Nkg7, Nol10, Nrarp, Nsg2, Nt5c, Odf2l, Olfml3, Olig3, Ovgp1, Pcgf1, Pde2a, Peak1, Pgap6, Pgpep1l, Polg2, Ppm1j, Prkar2a,
Pvr, Ranbp10, Rcn3, Rgmb, Rida, Rnf157, Rnf32, Rpl22l1, Rpp40, Rps11, Rpusd3, Rras, Samd3, Sars2, Selenos, Sema4f, Sgcb, Sgk1, Sidt1, Slc16a5, Slc25a27, Slc25a33, Slc25a53, Slc28a2, Slc9a9,
Slf1, Snhg5, Snora16a, Snora19, Snora21, Snora28, Snora2b, Snora33, Snora41, Snora44, Snora69, SNORD103C, Snord1b, Snord22, Snord33, Snord38a, Snord42b, Snord53, Snord58b, Snord7, Snord73b, Snord87, Snord95, Snrpa1, Sp140,
Spo11, Stx1a, Syt11, Taf1d, Tars3, Tasp1, Tbc1d1, Tbc1d30, Tex9, Tfpi, Tgif1, Tlcd4, Tmem219, Tnfsf8, Tpmt, Traf1, Trmu, Tspan9, Tyw2, Ublcp1, Ust, Vipr1, Vps45, Zscan12, Zswim7

Study: GSE25502
